Organism: Homo sapiens
Source: Harmonizome dataset CM4AI KOLF21J CRISPRi Gene Perturbation Atlas
Set type: gene perturbation
Association: gene-gene perturbation associations by differential expression of gene A following perturbation of gene B
Measurement: gene expression by RNA-seq

Increased expression (229):
FPR3 SLC26A7 PI16 IGFL2 GNLY CD1C TRIM15 NRAP TMEM191B GJB1 KCNJ9 UCN PARP3 USH1G SRPX2 SIX1 SIX6 HLF FAM90A26 ELF4 CST11 LY86 FGF21 SLC15A5 OLIG1
TUBB1 KCNIP3 KHDC3L LRRIQ4 IDUA MUC22 MMP20 SP9 MYL4 MYL7 NMUR1 TMEM217 PTGER2 ADH1A OPRL1 GABRA1 TGFB3 TRIM73 REN TNFAIP3 HAS1 GUCY2D C3orf22 EVPL CSNK2A2IP
VSIR ELFN2 ALDOB OTOS MYH4 ACER1 DNAAF1 SRGN FMO3 SMLR1 DEPP1 PLAAT4 CIMAP2 SPMIP9 LOC124906010 ZNF593OS MAJIN TEX46 ODAPH CFAP97D1 PCARE CCN5 WDR64 GATA4 MS4A5
MEOX2 SCN10A ZSWIM2 BBS5 THPO FOSL2 MAGEB1 TLE6 PTPRQ KLHL31 TMEM236 MSX2 LTF COX8C NPIPB7 GPR83 GPR88 FRK GLIPR1L2 APOBEC4 TLR4 IL5 OAS3 MAPK11 SYNE3
CYP2C18 DCLK3 UGT2B15 TMEM204 FAM177B COX6A2 CGB7 PCDHGA4 EFCAB9 RAD51AP2 EDN1 KIF4B SERPIND1 PLA2G4D GABRD LRRC32 MBOAT4 VAX2 TFAP2B SEMG1 AGXT2 KISS1 PCDHGB2 ERVV-2 CASQ1
FKBP1C NPY2R SLC17A3 GJC2 SLC36A2 GOLGA8N HLA-DQB2 SLC25A34 TRIM7 CDH22 ZCCHC12 GTF2A1L CHRNA1 PRR35 TPPP2 DLX3 DLX5 INSM1 DND1 TRHR CLCF1 CD34 TSKS IRX5 SHISA3
PPY LANCL3 CHRDL2 FXYD3 THEM5 KIF19 ISX PPP1R3A PADI1 CYGB GCM1 PLGLB2 STEAP4 GAD1 GRIFIN SLITRK6 PPBP CCDC87 PADI4 PADI6 FUT6 FSTL3 TMEM86B INSL6 CDCA7L
MMP14 PCBP4 SAXO6 FLI1 CA1 MOG MPZ NME9 COMT KRTCAP3 HCRT RIMS2 GIPR NRG3 SUSD6 NARS2 TMEM237 CEP104 ATG14 RMND5B CCDC85B CACNB4 RNPEP SKA3 PREP
SMIM17 SLC52A1 GPR171 CTF1 TMEM97 ANKIB1 MRPS18B JPH1 OPRK1 AKIP1 TSPO CCDC102A CELF1 LSM6 SGMS1 SORL1 NR2C2AP COQ3 MAPDA NDE1 MED21 UNC119 MRPL52 TTC7B EPHX3
NHLRC3 VRK1 EIF2AK1 SNX31

Decreased expression (116):
S100A2, ADAM29, CACNA1I, TRPM5, GLUD2, ARL11, TMEM132D, ABCG8, BRDT, CLIC2, PRB2, HSD3B7, CD226, MMP21, LCN12, ADH4, BMP3, CA4, ACRBP, PVALB, ARSA, VPREB3, APOA1, SHC4, KLF4,
LRRC26, GOLGA6L10, PROX1, ARHGEF25, SLC25A35, HLA-DMB, CEL, P2RX3, COL17A1, INKA1, SMTNL1, OLFML1, NEURL2, POPDC3, CA9, ZNF57, ZNF432, CHRNA3, MAP1LC3B2, ZNF841, PITPNM1, RMDN3, WSB2, SHROOM4, FASTKD2,
PDXP, DUSP2, NOTCH2NLA, TRABD2A, TZMP1, TPST2, GALK2, ZNF30, DPYS, DDX60, APEX1, SCML1, PILRB, EZH1, PDE2A, HAGH, AIDA, SMIM24, C20orf96, CHSY3, ZNF165, SIKE1, ZFR, PCID2, MCMDC2,
MANSC4, RLN1, ERMP1, CRCP, NUDT6, YLPM1, MED16, AKAP17A, ANTXR1, SLC7A6, FAM219B, REPS2, DAGLA, S1PR3, DVL1, EIF5A2, PPP4R3B, PON2, KIAA1614, GSTP1, MICU3, NUDT1, UBE3C, RBMX, HEMK2,
CAP2, C2orf69, ZNF410, EIF2S2, RELL2, SPOCK3, SAC3D1, RFC1, GRIN2A, ILKAP, GTF3A, MRPL36, USP3, NPY5R, TPX2, WRNIP1

Gene set: H2AC1
H2A clustered histone 1 (NCBI Entrez Gene Database, 221613)
